Organism: Mus musculus
Source: Enrichr library RNA-Seq Disease Gene and Drug Signatures from GEO
Set type: genes differentially expressed between conditions of a GEO RNA-seq study
Resource: http://www.ncbi.nlm.nih.gov/geo/

Up-regulated or higher (497):
Dipk2a Armh4 Acly Acta2 Actb Actg1 Actn1 Actr3 Adam10 Adcy1 Adgrl1 Adgrl2 Afdn Aff1 Ago2 Agrn Ahcy Aif1l Ajuba Akap5 Aldh1l2 Aldoa Amot Ank3 Anxa6
Ap3b2 Aplp2 Arhgap1 Arhgap28 Arhgef17 Arid1a Arid3b Asb4 Asxl1 Atp2a2 Atp2b1 Atxn7l3b Bambi Basp1 Bcar1 Bcat1 Bend4 Bex1 Bex3 Bex4 Bmp10 Bmp4 Bnip3 Brd3 Btg1
Bzw1 Bzw2 Cracd Cacna1d Cadm1 Cald1 Calr Caprin1 Cbx1 Cbx5 Ccdc141 Cck Ccn1 Ccni Cd24a Cd44 Cds2 Chd4 Chsy1 Cited2 Clic4 Cltc Cnn2 Cnn3 Col1a2
Col22a1 Col2a1 Col3a1 Col5a1 Corin Cpe Cpsf6 Creb3l2 Cripto Crk Csde1 Csnk1a1 Cspg4 Csrp1 Csrp2 Ctdsp2 Ctnnb1 Cyb5r3 Cyp51 Nopchap1 Daam2 Dact1 Dbn1 Dcaf12l1 Dchs1
Ddah1 Ddb1 Ddx3y Ddx5 Ddx6 Dek Dhx15 Diaph3 Dlk1 Dnmt3a Dsp Dstn Dusp9 Eef1g Efhd2 Efnb2 Eif1 Eif2s3y Eif4a1 Eif4g2 Eml4 Enah Eno1b Ephb2 Erdr1x
F11r Fam135a Fam81a Fasn Fat1 Fbn2 Fbxo32 Fdps Flna Flnb Flrt2 Fn1 Fndc3c1 Foxp4 Fras1 Frem2 Frmd4b Fstl1 Fth1 Fubp1 Furin Fzd1 Fzd7 G3bp2 Gata5
Gdi2 Gk Glg1 Glul Gm10036 Hdac1-ps Gm10182 Gm10709 Gm12901 Gm13461 Gm13841 Gm15500 Gm21092 Gm21596 Gm5641 Gm5855 Gm7336 Gm8113 Gm8210 Rnps1-ps Gnai3 Gnas Gpc3 Grin3a Gucy1b1
H3f3a H3f3b Hba-a1 Hba-a2 Hbb-bh1 Hbb-y Hcn4 Hmga1 Hmga2 Hmgb1 Hmgb3 Hmgcs1 Hmgn1 Hnrnpa0 Hnrnpa1 Hnrnpa3 Hnrnpab Hnrnpc Hnrnpd Hnrnph1 Hnrnpk Hnrnpu Hs6st1 Hsp90aa1 Hspa8
Hspg2 Huwe1 Hyou1 Id2 Id3 Idh3a Igdcc3 Igf1r Igf2 Igf2bp1 Igf2bp3 Igf2r Igfbp2 Igfbp4 Igfbp5 Igsf9 Il6st Irag1 Ireb2 Isl1 Isoc1 Itga10 Itga6 Itga7 Itga9
Itpr1 Jag1 Jup Kcnh2 Kdm5b Kdm5d Kif5b Kitl Kpna4 Krt18 Krt8 Lama5 Lamb1 Lamc1 Lasp1 Lbh Lgals1 Limch1 Lims1 Lmod1 Loxl2 Lpl Lpp Lrp1 Lrrc58
Luzp1 Macroh2a1 Macroh2a2 Map1b Map3k20 Map4k4 Mapk6 Marcks Marcksl1 Matr3 Mdk Mex3c Mib1 Mid1 Midn Mmd Mmp14 Morf4l1 Morf4l2 Mroh1 Msi2 Msmo1 mt-Atp6 mt-Co1 mt-Co2
mt-Co3 mt-Nd1 mt-Nd2 mt-Nd3 mt-Nd4 mt-Nd4l mt-Nd5 mt-Nd6 Mtpn Mtss2 Myh10 Myh9 Myl7 Myo1b Myrf Naa50 Ncoa4 Ncor2 Ndrg4 Nedd4 Nfatc4 Nid2 Nnat Notch3 Npm1
Nptx2 Nr2f1 Nr2f2 Nrep Nrp2 Nucleolin Oaz2 Odc1 Ogt P3h2 P4ha1 Papola Pawr Pbx1 Pbxip1 Pcdh18 Pdcd5 Pdgfra Pdgfrb Peg10 Peg3 Pfn1 Pgam1 Pgam2 Pgk1
Phgdh Pip5k1c Pkm Plin3 Plod2 Pls3 Pmp22 Podxl Polr2a Polr2m Ppia Ppp1cb Ppp1cc Ppp1r14c Prpf40a Prrc2a Prrc2b Prrc2c Psma3 Psmb5 Psmd8 Ptbp1 Ptch1 Ptges3 Ptma
Ptn Ptov1 Ptpn13 Ptprf Ptprs Pwwp3b Rad23b Ramp1 Ranbp2 Rap1gap2 Rassf3 Rassf5 Rbms1 Rbpj Rgs5 Ro60 RP23-179K7 Rpl11 Rpl13a Rpl17 Rpl18a Rpl31 Rpl37a Rpl41 Rpl5
Rps16-ps2 Rps2-ps10 Rps27a Rps6-ps4 Rps6ka3 Rrad Rsrp1 Rxfp1 Sbk1 Scd2 Selenow Serf2 Serinc1 Serpine2 Set Sfpq Sfrp1 Sh3bgrl Sh3pxd2b Shisa2 Shox2 Sik1 Skil Slc24a2 Slc2a1
Slc2a3 Slc38a2 Slit3 Slmap Smad6 Smoc2 Sod1 Son Sort1 Sox11 Sox4 Sparc Sparcl1 Sphkap Spin1 Spon1 Srl Srrm2 Srsf1 Srsf10 Srsf2 Srsf3 Ssbp3 Ssr3 St3gal5
St3gal6 Stard10 Stx3 Sulf1 Syncrip Syne2 Tagln Tbc1d4 Tbx20 Tbx5 Tceal8 Tceal9 Tcf12 Tead2 Tenm3 Tenm4 Tfrc Tgfb2 Tgfb3 Tgfbr1 Thbd Tiparp Tle1 Tle3 Tm9sf3
Tmem47 Tmem65 Tmem72 Tmpo Tmsb10 Tmsb4x Tmx4 Tnc Tnks Tnpo1 Tnrc18 Tpm2 Tpt1 Tpt1-ps3 Tril Tsc22d1 Tspan12 Ttc3 Tuba1a Twsg1 Uba52 Ubc Ube2d3 Ubqln1 Uck2
Ugdh Unc5b Unc5c Usp9x Vcan Vim Vsnl1 Wls Wnt2 Wsb1 Xpo1 Xpr1 Ywhaq Ywhaz Zbed4 Zdbf2 Zfp503 Zfp516 Zfp664 Zim1 Zmiz1 Zfp462

Down-regulated or lower (499):
Ywhah, AC152063, Cnn1, Rpl26, Idh3b, H2az1, Eif2s3x, Nme2, Alas2, Gng5, Slc16a1, Myl1, Gpx3, Cacna1h, Uba52rt, Ccnd2, Dlc1, Tgfbr3, Rab11fip5, Slc25a37, Limk2, Dgkz, Dkk3, Rps9, Rplp0,
Rnps1, Ttn, Tle5, Ece1, Cavin1, Cox4i1, Homer2, Gm8797, Rpl27-ps3, Cdkn1c, Hspa5, Pygm, Tmed10, Adgrg6, Cox6a2, Rps3, Sdha, Pcbp1, Hsp90b1, Fus, Rps4l, mt-Cytb, Rps26, Cct3, Myom1,
Gpi1, Actc1, Gm15387, Stat3, Tnnt1, Nppb, Cox8a, Scmh1, Stard7, Cox7c, Chchd2, Gm2a, Anapc5, Cct7, Asb2, Mb, Rps18, Crip2, Sorbs2, Rpl39, Eef2, Sptb, Dpysl3, Gm10288, Atp5mc3,
Tbrg1, Acadvl, Hmgn2, Mapre1, Hadhb, Flnc, Tmem164, Prkab2, Jph2, Svil, Jund, Fh1, Atp5f1b, Uqcrc1, Eno3, Glo1, Ahsa1, Afp, Adprhl1, Capn2, Ackr5, Acat1, Nkx2-5, Tuba1b, B4galt1,
Piezo1, Ldha, Pdlim7, Arhgef7, Mybpc3, Pdlim3, Rps4x, Sspn, Actn2, Amfr, Gm6136, Tcp1, Asph, Tubb5, Tgm2, Cemip2, Mif, Idh3g, Mcm3, Rps12, Calm3, Gm6863, Gm10275, Ncoa4-ps, Ccnd3,
Mdc1, Grn, Plxna4, Col18a1, Srf, Cluh, Fbxl22, Myl2, Nucb1, Alcam, Tnnt2, Cyc1, Suclg2, Nebl, Rasa3, Atp5f1a, Pdia3, Slc4a1, Arhgap29, Hey2, Cited1, Agtrap, Gars1, Pkp2, Ptgfrn,
Rpl36, Kcng2, Obsl1, Gja5, Mt2, Cd81, GM11518, Plagl1, Arpc1b, Dlst, Sptan1, Slc25a3, Ppm1g, Sh3bgr, Myh7, Lrrc10, Col4a2, Rps2, Ncapd2, Myh6, Naca, Hmga1b, Npr3, Trib2, Afap1l1,
Rack1, Lyz2, Pdk3, Slc25a4, Phactr2, Atp5mc1, Mt1, Rhoc, Eno1, Gm12918, Stk39, Myh7b, Stbd1, Ergic1, Kcnk3, Eef1a1, Pgk1-rs7, Vash2, Rbm20, Etfb, Laptm4a, Gnai2, Akap1, Itga5, Elf4,
Ehbp1l1, Cdh5, Arl5a, Ucp2, Rpl13, Ndufs3, Vasp, Plec, Camk2d, Gyg1, Thrap3, Mki67, Atp5po, Tmem123, Csrp3, Cdk4, Atp1a1, Rnd2, Npepl1, Myl12a, Tpm1, Rangap1, AC149090, Dnmt1, Copg2,
Sdhd, Lig1, Grb10, Nudt4, Mfn2, Mical3, Ddost, Plvap, Vcam1, Mtss1, Efnb3, Plxnd1, Akt1, Rpl10, Bcam, Sdhc, Kdr, Lpar3, Dazap2, Pgm2, Plekha7, Ahcyl, Coxfa4, Erbb2, Mdh1,
Gm10175, Ndufa9, Lars2, Rpl36al, Camk2a, Rps29, Mlip, Gm8355, Bsg, Crtap, Nexn, Lgmn, Txndc5, Tnni1, Akr1b1, Ndufv1, Gmpr, Popdc2, Trap1, Cgnl1, Usp13, Myoz2, Etfa, Rpl22, Ctnna1,
Cox6c, Kif1b, Rpsa, Cul4a, Itgb1, Itga2b, Ap2m1, Mpped2, Ndufs2, Add3, Cpt1b, Myl9, Mmp15, Pakap, Nisch, Fkbp1a, Cd151, Mmrn2, Zmym3, Cox6b1, Myl4, Myl6, Rcan1, Pam, Hba-x,
Raph1, Cox5b, Mycn, Hspa9, Ctsb, Pirt, Lrrfip1, Nrbp1, Tnnc1, Scn5a, Trim55, Fastk, Rgl1, Hspd1, Ugp2, Ezr, Ppif, Extl3, Rps3a1, Hnrnpf, Slc38a10, Cdk1, Gpc1, Clasp1, Gja1,
Ndufs7, Atp6v0c, Apobec2, Ptpn11, Epb41l3, Sdhb, Ftl1, Hopx, Jpt1, Mtus1, Idh2, Rpl34, Ermap, Anxa2, Hmgb2, Rps6, Aldh1b1, Ctsl, Cav3, Tusc3, Tuba1c, Gfm1, Mylk3, Vdac1, Hspb7,
Kdm5c, Immt, Tufm, Itm2b, Rpl29, Slc25a13, Hsp90ab1, Ak1, Pln, Pdlim1, Kpnb1, Smtnl2, Uqcrc2, Pde4dip, Cox6a1, Hcfc1r1, Nipsnap2, Nav1, Sulf2, Mcam, Pf4, Srpk3, Trim63, Eci1, Aco2,
Slc1a5, Slitrk5, Ilk, Eef1a2, Tgfb1i1, Fsd2, Hdac1, Hadha, Pdhb, Tnni2, Gaa, Synpo2l, Smyd1, Hbb-bt, Myl3, Gpx1, Entrep1, Ndufb11, C1qbp, Vcp, Klhl21, Smpx, Zyx, Hif3a, Perp,
Cst3, Rpl28-ps1, Dab2ip, Anp32e, Ntn1, Jpt2, Irx4, Emp2, Mybbp1a, Styxl2, Atp5f1c, Atp11a, Flii, Hspb1, Serpinh1, Mcm7, Kif20a, Gm29216, Ssrp1, Gab1, Unc45b, Smc1a, Atp5pd, Psap, S1pr1,
Alpk3, Des, Msn, Tubb4b, Tmod1, Iars2, Smyd2, Rps8, Col4a1, Fabp3, Ifngr2, Myo18a, Psme1, Postn, Emilin2, Rpl4, Myo18b, Cryab, Doc2g, Uba1, Casq1, Chchd10, Pabpc4, Rpl7a, Tpi1,
Ankrd1, Clu, Mdh2, Ndufs1, Tmem94, Casz1, Capn6, Igfbpl1, Rpl39-ps1, Dynlt1b, Ubb, Xirp1, Tln1, Wnk1, Nppa, Ddc, Rplp1, Pcsk6, Gm3375, Top2a, Pdia6, Bmp7, Gm15459, Acta1, Rpl10a-ps1,
Rpn2, Calu, Clic1, Tjp2, Rtn4rl1, Hprt1, Sema6d, Lmod2, Pdlim5, Phb2, Fam78a, Rpl3, Slc8a1, Oxct1, Slit2, Mcm2, Fxyd1, Atp5me, Rbbp7, Uqcrfs1, Cdh2, Slc6a6, Bckdk, Mest

Set: Casz1 Heart Knockout GSE55394
Study: GSE55394
